# CRCGN012_HEPG2_24H:D10

Organism: Homo sapiens
Source: Harmonizome dataset Carcinogenome Chemical Perturbation Carcinogenicity Signatures
Set type: small molecule perturbation
Association: gene-small molecule perturbation associations by differential expression of gene following small molecule perturbation
Measurement: gene expression by L1000 assay

hexachlorocyclopentadiene 5.03 um perturbation at 24 h in HEPG2 (Carcinogenome)

Increased expression (134):
- MLLT11 (MLLT11 transcription factor 7 cofactor)
- ABHD4 (abhydrolase domain containing 4, N-acyl phospholipase B)
- HSPA1A (heat shock protein family A (Hsp70) member 1A)
- SQOR (sulfide quinone oxidoreductase)
- LCN2 (lipocalin 2)
- NUCB2 (nucleobindin 2)
- HERPUD1 (homocysteine inducible ER protein with ubiquitin like domain 1)
- SQSTM1 (sequestosome 1)
- P4HA2 (prolyl 4-hydroxylase subunit alpha 2)
- MVP (major vault protein)
- NOSIP (nitric oxide synthase interacting protein)
- TXNRD1 (thioredoxin reductase 1)
- TIMP2 (TIMP metallopeptidase inhibitor 2)
- EGR1 (early growth response 1)
- GPATCH8 (G-patch domain containing 8)
- CBR1 (carbonyl reductase 1)
- GOLT1B (golgi transport 1B)
- TUBB6 (tubulin beta 6 class V)
- E2F2 (E2F transcription factor 2)
- CIAO3 (cytosolic iron-sulfur assembly component 3)
- DNAJB2 (DnaJ heat shock protein family (Hsp40) member B2)
- BAG3 (BAG cochaperone 3)
- NR1H2 (nuclear receptor subfamily 1 group H member 2)
- POLD4 (DNA polymerase delta 4, accessory subunit)
- RFNG (RFNG O-fucosylpeptide 3-beta-N-acetylglucosaminyltransferase)
- EGF (epidermal growth factor)
- DYNLT3 (dynein light chain Tctex-type 3)
- CLPX (caseinolytic mitochondrial matrix peptidase chaperone subunit X)
- MEF2C (myocyte enhancer factor 2C)
- PPARG (peroxisome proliferator activated receptor gamma)
- VGLL4 (vestigial like family member 4)
- NPDC1 (neural proliferation, differentiation and control 1)
- ABCB6 (ATP binding cassette subfamily B member 6 (LAN blood group))
- SLC35B1 (solute carrier family 35 member B1)
- UBE2L6 (ubiquitin conjugating enzyme E2 L6)
- NR3C1 (nuclear receptor subfamily 3 group C member 1)
- ALAS1 (5'-aminolevulinate synthase 1)
- CTSD (cathepsin D)
- JUN (Jun proto-oncogene, AP-1 transcription factor subunit)
- BLMH (bleomycin hydrolase)
- CGRRF1 (cell growth regulator with ring finger domain 1)
- GLRX (glutaredoxin)
- ZFP36 (ZFP36 zinc finger CCCH-type)
- HERC6 (HECT and RLD domain containing E3 ubiquitin protein ligase family member 6)
- EMC7 (ER membrane protein complex subunit 7)
- IER3 (immediate early response 3)
- CSK (C-terminal Src kinase)
- SNAP25 (synaptosome associated protein 25)
- INPP1 (inositol polyphosphate-1-phosphatase)
- CCDC92 (coiled-coil domain containing 92)
- NGRN (neugrin, neurite outgrowth associated)
- IKZF1 (IKAROS family zinc finger 1)
- CCP110 (centriolar coiled-coil protein 110)
- PRKCQ (protein kinase C theta)
- IL37 (interleukin 37)
- SCPEP1 (serine carboxypeptidase 1)
- TRIB1 (tribbles pseudokinase 1)
- STX4 (syntaxin 4)
- NUDT9 (nudix hydrolase 9)
- ARL4C (ARF like GTPase 4C)
- MYC (MYC proto-oncogene, bHLH transcription factor)
- TERF2IP (TERF2 interacting protein)
- UFM1 (ubiquitin fold modifier 1)
- PSMD2 (proteasome 26S subunit ubiquitin receptor, non-ATPase 2)
- HTRA1 (HtrA serine peptidase 1)
- BBC3 (BCL2 binding component 3)
- TBPL1 (TATA-box binding protein like 1)
- IGHMBP2 (immunoglobulin mu DNA binding protein 2)
- TMEM50A (transmembrane protein 50A)
- CHMP6 (charged multivesicular body protein 6)
- CARMIL1 (capping protein regulator and myosin 1 linker 1)
- GFPT1 (glutamine--fructose-6-phosphate transaminase 1)
- RNF25 (ring finger protein 25)
- DFFA (DNA fragmentation factor subunit alpha)
- DHRS7 (dehydrogenase/reductase 7)
- NUPR1 (nuclear protein 1, transcriptional regulator)
- SHC1 (SHC adaptor protein 1)
- LOC128125814 (uncharacterized LOC128125814)
- ATP6V1H (ATPase H+ transporting V1 subunit H)
- EMC3 (ER membrane protein complex subunit 3)
- GNL2 (G protein nucleolar 2)
- ATF6 (activating transcription factor 6)
- AIRIM (AFG2 interacting ribosome maturation factor)
- BIRC2 (baculoviral IAP repeat containing 2)
- DCUN1D4 (defective in cullin neddylation 1 domain containing 4)
- HSD3B2 (hydroxy-delta-5-steroid dehydrogenase, 3 beta- and steroid delta-isomerase 2)
- SDF2 (stromal cell derived factor 2)
- GABARAPL1 (GABA type A receptor associated protein like 1)
- GADD45A (growth arrest and DNA damage inducible alpha)
- APP (amyloid beta precursor protein)
- ATP6V1D (ATPase H+ transporting V1 subunit D)
- TM9SF2 (transmembrane 9 superfamily member 2)
- MTHFD2L (methylenetetrahydrofolate dehydrogenase (NADP+ dependent) 2 like)
- CNPY3 (canopy FGF signaling regulator 3)
- HSD17B14 (hydroxysteroid 17-beta dehydrogenase 14)
- LRP10 (LDL receptor related protein 10)
- TGFB1I1 (transforming growth factor beta 1 induced transcript 1)
- ATG4A (autophagy related 4A cysteine peptidase)
- FABP2 (fatty acid binding protein 2)
- WDTC1 (WD and tetratricopeptide repeats 1)
- MRPS22 (mitochondrial ribosomal protein S22)
- IFRD1 (interferon related developmental regulator 1)
- JMJD6 (jumonji domain containing 6, arginine demethylase and lysine hydroxylase)
- TMCO1 (transmembrane and coiled-coil domains 1)
- ODR4 (odr-4 GPCR localization factor homolog)
- TMED9 (transmembrane p24 trafficking protein 9)
- IL26 (interleukin 26)
- CAPZA1 (capping actin protein of muscle Z-line subunit alpha 1)
- ATP6V0B (ATPase H+ transporting V0 subunit b)
- DENND2D (DENN domain containing 2D)
- PNKP (polynucleotide kinase 3'-phosphatase)
- KLHL21 (kelch like family member 21)
- HS3ST2 (heparan sulfate-glucosamine 3-sulfotransferase 2)
- TNIP1 (TNFAIP3 interacting protein 1)
- EIF4EBP3 (eukaryotic translation initiation factor 4E binding protein 3)
- NDUFAF7 (NADH:ubiquinone oxidoreductase complex assembly factor 7)
- LGALS8 (galectin 8)
- ABL1 (ABL proto-oncogene 1, non-receptor tyrosine kinase)
- SARAF (store-operated calcium entry associated regulatory factor)
- DNAJB4 (DnaJ heat shock protein family (Hsp40) member B4)
- STXBP5L (syntaxin binding protein 5L)
- FKBP14 (FKBP prolyl isomerase 14)
- VPS37B (VPS37B subunit of ESCRT-I)
- SART1 (spliceosome associated factor 1, recruiter of U4/U6.U5 tri-snRNP)
- CTNNAL1 (catenin alpha like 1)
- TMC5 (transmembrane channel like 5)
- CHEK1 (checkpoint kinase 1)
- TMEM140 (transmembrane protein 140)
- OPTN (optineurin)
- SULT1C4 (sulfotransferase family 1C member 4)
- OSGIN2 (oxidative stress induced growth inhibitor family member 2)
- ZW10 (zw10 kinetochore protein)
- CLK3 (CDC like kinase 3)
- UCHL1 (ubiquitin C-terminal hydrolase L1)

Decreased expression (119):
- STMN1 (stathmin 1)
- TCTN1 (tectonic family member 1)
- ADI1 (acireductone dioxygenase 1)
- DNM1L (dynamin 1L)
- AKR7A2 (aldo-keto reductase family 7 member A2)
- MELK (maternal embryonic leucine zipper kinase)
- CASP7 (caspase 7)
- CCNA2 (cyclin A2)
- CDK1 (cyclin dependent kinase 1)
- NUP85 (nucleoporin 85)
- CCNB2 (cyclin B2)
- MYBL2 (MYB proto-oncogene like 2)
- SUV39H1 (SUV39H1 histone lysine methyltransferase)
- SLC7A5 (solute carrier family 7 member 5)
- B4GAT1 (beta-1,4-glucuronyltransferase 1)
- BLCAP (BLCAP apoptosis inducing factor)
- ISOC1 (isochorismatase domain containing 1)
- NT5DC2 (5'-nucleotidase domain containing 2)
- BIRC5 (baculoviral IAP repeat containing 5)
- PCCB (propionyl-CoA carboxylase subunit beta)
- HSD17B11 (hydroxysteroid 17-beta dehydrogenase 11)
- CDC20 (cell division cycle 20)
- PLK1 (polo like kinase 1)
- PROS1 (protein S)
- TOP2A (DNA topoisomerase II alpha)
- PSRC1 (proline and serine rich coiled-coil 1)
- ITGAE (integrin subunit alpha E)
- PLEKHJ1 (pleckstrin homology domain containing J1)
- POLR1A (RNA polymerase I subunit A)
- TMEM109 (transmembrane protein 109)
- AURKB (aurora kinase B)
- SLC5A6 (solute carrier family 5 member 6)
- DDB2 (damage specific DNA binding protein 2)
- LBR (lamin B receptor)
- PLCB3 (phospholipase C beta 3)
- LSM6 (LSM6 homolog, U6 small nuclear RNA and mRNA degradation associated)
- CCDC86 (coiled-coil domain containing 86)
- TIMM9 (translocase of inner mitochondrial membrane 9)
- SYNE2 (spectrin repeat containing nuclear envelope protein 2)
- YKT6 (YKT6 vesicular SNARE protein)
- GDF15 (growth differentiation factor 15)
- RPIA (ribose 5-phosphate isomerase A)
- ICAM3 (intercellular adhesion molecule 3)
- HADH (hydroxyacyl-CoA dehydrogenase)
- HMGA2 (high mobility group AT-hook 2)
- PAFAH1B3 (platelet activating factor acetylhydrolase 1b catalytic subunit 3)
- PYCR1 (pyrroline-5-carboxylate reductase 1)
- DNAJA3 (DnaJ heat shock protein family (Hsp40) member A3)
- TSPAN4 (tetraspanin 4)
- NCAPD2 (non-SMC condensin I complex subunit D2)
- CDC25B (cell division cycle 25B)
- PPP2R5E (protein phosphatase 2 regulatory subunit B'epsilon)
- GLOD4 (glyoxalase domain containing 4)
- PGM1 (phosphoglucomutase 1)
- TK1 (thymidine kinase 1)
- ILK (integrin linked kinase)
- ASF1B (anti-silencing function 1B histone chaperone)
- HMGCS1 (3-hydroxy-3-methylglutaryl-CoA synthase 1)
- HMG20B (high mobility group 20B)
- LDHD (lactate dehydrogenase D)
- CHEK2 (checkpoint kinase 2)
- FOXM1 (forkhead box M1)
- C2CD5 (C2 calcium dependent domain containing 5)
- SLC37A4 (solute carrier family 37 member 4)
- PSME1 (proteasome activator subunit 1)
- SMC4 (structural maintenance of chromosomes 4)
- PRPF4 (pre-mRNA splicing tri-snRNP complex factor PRPF4)
- FGFR4 (fibroblast growth factor receptor 4)
- VDAC1 (voltage dependent anion channel 1)
- RFC2 (replication factor C subunit 2)
- EPB41L2 (erythrocyte membrane protein band 4.1 like 2)
- PCK2 (phosphoenolpyruvate carboxykinase 2, mitochondrial)
- ETFB (electron transfer flavoprotein subunit beta)
- ZNF586 (zinc finger protein 586)
- TRMT5 (tRNA methyltransferase 5)
- LRIG1 (leucine rich repeats and immunoglobulin like domains 1)
- TRAP1 (TNF receptor associated protein 1)
- NIPSNAP1 (nipsnap homolog 1)
- DAG1 (dystroglycan 1)
- INTS3 (integrator complex subunit 3)
- PCNA (proliferating cell nuclear antigen)
- ZWINT (ZW10 interacting kinetochore protein)
- PGAM4 (phosphoglycerate mutase family member 4)
- UBE2C (ubiquitin conjugating enzyme E2 C)
- TERT (telomerase reverse transcriptase)
- POLE2 (DNA polymerase epsilon 2, accessory subunit)
- ACOT9 (acyl-CoA thioesterase 9)
- GAA (alpha glucosidase)
- CDKN3 (cyclin dependent kinase inhibitor 3)
- TMEM97 (transmembrane protein 97)
- ERO1A (endoplasmic reticulum oxidoreductase 1 alpha)
- CENPA (centromere protein A)
- DLGAP5 (DLG associated protein 5)
- PECR (peroxisomal trans-2-enoyl-CoA reductase)
- MTHFD1 (methylenetetrahydrofolate dehydrogenase, cyclohydrolase and formyltetrahydrofolate synthetase 1)
- SACM1L (SAC1 like phosphatidylinositide phosphatase)
- TPM1 (tropomyosin 1)
- TLCD3A (TLC domain containing 3A)
- KIF14 (kinesin family member 14)
- ACOD1 (aconitate decarboxylase 1)
- CDK2 (cyclin dependent kinase 2)
- TIMELESS (timeless circadian regulator)
- TARBP1 (tRNA guanosine 2 -O-methyltransferase TARBP1)
- CD320 (CD320 molecule)
- COPS7A (COP9 signalosome subunit 7A)
- POLA2 (DNA polymerase alpha 2, accessory subunit)
- NSD2 (nuclear receptor binding SET domain protein 2)
- ENTPD7 (ectonucleoside triphosphate diphosphohydrolase 7)
- LSM5 (LSM5 homolog, U6 small nuclear RNA and mRNA degradation associated)
- FANCG (FA complementation group G)
- CCNB1 (cyclin B1)
- KIF4A (kinesin family member 4A)
- CLUH (CLUH binding protein of NUMT mRNA)
- GNAI2 (G protein subunit alpha i2)
- APEH (acylaminoacyl-peptide hydrolase)
- MYLK (myosin light chain kinase)
- GINS2 (GINS complex subunit 2)
- ASCC3 (activating signal cointegrator 1 complex subunit 3)
- KMT5A (lysine methyltransferase 5A)
